# Daunorubicin-3.25 mg/kg in Saline-Rat-Heart-5d

Organism: Rattus norvegicus
Source: Enrichr library DrugMatrix
Set type: genes differentially expressed in rat or human cells and tissues after a compound
Resource: https://ntp.niehs.nih.gov/drugmatrix/

Up-regulated or higher (304):
Aasdhppt, Abi3bp, Acox1, Acsl1, Acta1, Actr10, Adprhl1, Afg3l2, Auh, Ak3, Akap1, Akt2, Alpk3, Amfr, Anapc11, Ankmy2, Ankrd13c, Anpep, Anxa5, Ap1s2, Apln, Apoe, Arf5, Atp5f1d, Atp6v0b,
Bag3, Bcap31, Bmal1, Bola1, Bola3, Bsg, Btbd1, Bud31, C10h17orf58, Ca14, Ca3, Cabcoco1, Camk2n1, Cand2, Card19, Cav1, Ccdc47, Ccdc80, Ccnd2, Cd63, Cdkn1a, Cep164, Ciao2b, Cidea, Clic2,
Clu, Cmbl, Copa, Coprs, Cops6, Copz2, Cox18, Cox6a2, Cox7a2l, Cox7b, Cpd, Cpt1b, Cpt2, Cryab, Cs, Csrp3, Ctsf, Cul3, Cxcl11, Cxxc5, Dcn, Ddc, Ddit4l, Ddx24, Decr1,
Dkk3, Dnpep, Dram2, Echs1, Eci3, Eef1b2, Eef2, Efnb3, Efr3a, Egln3, Eif5b-ps1, Eln, Emc2, Ephx1, Ephx2, Esd, Etfb, Fam162a, Fam98a, Fblim1, Fbln5, Fbxo11, Fez2, Fhl1, Fmc1,
Folr1, Fundc1, Fzd5, Get4, Glod5, Glul, Gnao1, Got2, Gpc1, Gpihbp1, Gpr21, Grpel1, Gsta3, Gypc, Habp4, Hectd1, Hfe, Hibadh, Hip1, Hipk1, Hipk2, HIST1H4B, Hk1, Hltf, Hmgn1,
Hprt1, Hrc, Hsbp1, Hspa4, Hspa5, Hspb8, Hspe1, Htra1, Ibsp, Idh3g, Ikzf5, Il11ra1, Inpp5j, Isoc2b, Kank1, Kcna2, Kdelr1, Lage3, Lamb2, Lamp1, Lamtor2, Lamtor4, Larp4b, Ldb3, Ldhb,
Lhfpl6, Lias, Lix1l, Lrp1, Lyve1, Man1c1, Mccc1, Mesd, Mgmt, Mgp, Mgst1, Micos10, Mif, Mmp2, Mrpl10, Mrpl11, Mrpl16, Mrpl28, Mrpl32, Mrpl41, Mrpl42, Mrpl53, Mrpl9, Mrps12, Mrps14,
Mrps23, Mt3, Mtm1, Mxd4, Myadml2, Mylk3, Ndufa3, Ndufaf8, Ndufb10, Ndufb5, Ndufb7, Ndufs6, Nfib, Nit2, Nlgn2, Nme2, Nrbp2, Nudt3, Obscn, Optn, Pabir1, Pacc1, Pacsin3, Pccb, Pdia3,
Pdk2, Pdss2, Penk, Perp, Pfkm, Pgm5, Phlda3, Pitrm1, Pkig, Pklr, Plbd2, Plxnb1, Pmvk, Pnpla2, Pnrc1, Poll, Popdc1, Ppif, Ppp2ca, Prodh1, Psma6, Psmb7, Psmc2, Psmc4, Psmd6,
Ptgr1, Ptgr2, Ptpn11, Qki, Rab5if, Rarres2, Rbbp7, Rbis, Rhot1, Rnf130, Rpl10a, Rpl12, Rpl23, Rpl32, Rpl39, Rps19, Rps20, Rps6, S100a4, Sccpdh, Scn1b, Scn7a, Scoc, Sdcbp, Sdf4,
Sdhb, Selenof, Selenop, Selenow, Serbp1, Serf2, Serping1, Sf3b2, Sgcb, Slc12a7, Sln, Smap2, Son, Sorbs1, Sorbs2, Sparcl1, Spink8, Spop, Srrm2, Srsf5, St3gal6, Stard7, Suclg1, Swi5, Sypl1,
Tbca, Tcea3, Tceal8, Tceal9, Timp2, Tm9sf2, Tmem134, Tmem147, Tmem150a, Tmod1, Tnfsf12, Tnni3k, Tns1, Tpd52l1, Tpm1, Tspan3, Tubb4b, Txlnb, Ubl3, Ubqln4, Use1, Usf2, Usp5, Uxt, Vegfb,
Wbp2, Wdr83os, Zfp638, Zfp91

Down-regulated or lower (296):
Abra, Acaa2, Acadm, Acadvl, Acat1, Adam15, Adamts1, Agl, Agrn, Akt1, Alad, Alas1, Alas2, Alox15, Anp32e, Ap2m1, Apoo, Araf, Arf4, Arhgap21, Arhgdib, Arid2, Arl6ip5, Arl8b, Atf3,
Atp1b1, Atp5f1a, Atp5mc1, Atp5mc2, Atp5pb, Atp5po, Bhlhe41, Bpgm, Bri3, Brox, Btg2, Bzw2, C13h1orf115, C1qbp, C1qc, Calm2, Casq2, Cavin1, Cavin3, Ccdc141, Ccl5, Cd53, Cd74, Cdkn2c, Cdv3l1,
Cfl1, Ciapin1, Cisd1, Ckm, Col4a1, Col4a5, Coq7, Cox14, Cox5a, Cox8b, Crat, Csde1, Cstb, Cxcl9, Cycs, Dab2ip, Degs1, Depp1, Dlat, Dmrt2, Dsp, Dus1l, Dusp11, Dync1li2, Ece1,
Egln1, Eif3g, Eif3h, Eif5, Esam, Etnk1, Flna, Fos, Fth1, Grn, Hao2, Herpud1, Hmga2, Hmgb2, Hnrnpa1, Hnrnpk, Hnrnpm, Hopx, Hrg, Hspa8, Id3, Ifngr1, Ifrd1, Igfbp5, Immt,
Inha, Inpp5f, Iqsec2, Irf2bpl, Irf7, Irf9, Itgb1, Jade1, Jam2, Jun, Junb, Kansl2, Kat2b, Kcnk3, Kcnt1, Khk, Klf4, Pnp, Kmt2b, Lamtor1, Ldaf1, Ldha, Ldhal1, Lmcd1, Lmod2,
LOC100910973, LOC120101643, LOC120102456, LOC685548, LOC690109, Lrpprc, Lum, Lyz2, Macrod1, Mag, Mims1, Mkrn1, Mlip, Mpc1, Mrfap1, Mrpl15, Mrpl18, Mrps16, Mrps35, Mrps5, Mrps7, Mtch2, Mtmr2, Myh9, Myl3,
Nap1l4, Naxe, Ndel1, Ndfip1, Ndufa10l1, Ndufa5, Ndufb11, Ndufb8, Ndufs7, Nedd4, Nek7, Nexn, Nkg7, Nnt, Nptxr, Nrep, Ogt, Ola1, Ostf1, Palm2akap2, Pck1, Pcsk7, Pdk4, Pdlim3, Pdp1,
Pecr, Per1, Pgam1, Phospho1, Pitpnb, Plac8, Plat, Plcd1, Plcg1, Pmp22, Podxl, Polr2f, Ppa1, Ppfibp1, Ppp1r14c, Ppp1r18, Ppp2cb, Prc1, Prdx1, Prdx2, Prp2, Prph, Prpsap2, Psma1, Psmb10,
Psmb9, Psmd4, Psme1, Psme2, Ptcd3, Pts, Rab11fip5, Ramp2, Rangrf, Rapgef5, Rbm39, Rcan2, Rd3l, Retsat, RGD1561181, Rheb, Rnf114, Rnps1, Rpl10, Rpl6, Rps11, Rps15, Rps3a, Rsad2, RT1-Da,
S100a9, Scn4a, Scp2, Sdhd, Sert1, Sh3bgr, Shank3, Sik1, Slc25a3, Slc25a4, Slpi, Smad5, Snw1, Snx3, Snx5, Sparc, Src, Stmn1, Sub1, Dst, Tacr1, Taf4, Tagln2, Tarbp2, Tcp1,
Tcp11l2, Tfam, Tfrc, Timm17a, Timm21, Tjp1, Tle5, Tmcc2, Tmed7, Tmem38a, Tmem50a, Tmem50b, Tmem65, Tmpo, Tob2, Tomm22, Top1, Tpt1, Trak1, Trim72, Trnt1, Ttn, Tuba1b, Txn1, Txnip,
Tyrobp, Ube2b, Uqcc2, Uqcrh, Urod, Usp14, Usp18, Usp28, Vdac2, Vdac3, Vegfa, Vezf1, Vim, Wdr13, Wsb2, Xirp1, Ybx3, Ywhah, Zfp36, Zfp36l1, Zfx
